Organism: Homo sapiens
Source: Enrichr library LINCS L1000 Chem Pert
Set type: genes differentially expressed after treatment with a drug or compound
Resource: https://clue.io/

Up-regulated or higher (143):
- ADCY2 (adenylate cyclase 2)
- ADCYAP1 (adenylate cyclase activating polypeptide 1)
- ADH5 (alcohol dehydrogenase 5 (class III), chi polypeptide)
- ALG12 (ALG12 alpha-1,6-mannosyltransferase)
- ANP32A (acidic nuclear phosphoprotein 32 family member A)
- ANP32E (acidic nuclear phosphoprotein 32 family member E)
- ANXA11 (annexin A11)
- AP2S1 (adaptor related protein complex 2 subunit sigma 1)
- AP3S2 (adaptor related protein complex 3 subunit sigma 2)
- APBB1 (amyloid beta precursor protein binding family B member 1)
- APOE (apolipoprotein E)
- ARHGAP28 (Rho GTPase activating protein 28)
- ARHGAP35 (Rho GTPase activating protein 35)
- ARL4A (ARF like GTPase 4A)
- ASB4 (ankyrin repeat and SOCS box containing 4)
- ASRGL1 (asparaginase and isoaspartyl peptidase 1)
- ATP2B1 (ATPase plasma membrane Ca2+ transporting 1)
- ATP5PO (ATP synthase peripheral stalk subunit OSCP)
- BAP1 (BRCA1 associated deubiquitinase 1)
- BTF3P11 (basic transcription factor 3 pseudogene 11)
- C2CD5 (C2 calcium dependent domain containing 5)
- C5 (complement C5)
- CAT (catalase)
- CBLL1 (Cbl proto-oncogene like 1)
- CCDC6 (coiled-coil domain containing 6)
- CCL25 (C-C motif chemokine ligand 25)
- CD244 (CD244 molecule)
- CD2BP2 (CD2 cytoplasmic tail binding protein 2)
- CDC14A (cell division cycle 14A)
- CDC45 (cell division cycle 45)
- CDH19 (cadherin 19)
- CDH3 (cadherin 3)
- CDHR1 (cadherin related family member 1)
- CEP131 (centrosomal protein 131)
- CEP135 (centrosomal protein 135)
- CEP83 (centrosomal protein 83)
- CERS4 (ceramide synthase 4)
- CFH (complement factor H)
- CHMP4A (charged multivesicular body protein 4A)
- CHRNA9 (cholinergic receptor nicotinic alpha 9 subunit)
- CNOT4 (CCR4-NOT transcription complex subunit 4)
- COL8A2 (collagen type VIII alpha 2 chain)
- COX16 (cytochrome c oxidase assembly factor COX16)
- CPNE3 (copine 3)
- CRCP (CGRP receptor component)
- CRLF2 (cytokine receptor like factor 2)
- CROCC (ciliary rootlet coiled-coil, rootletin)
- CTBP2 (C-terminal binding protein 2)
- CXCL6 (C-X-C motif chemokine ligand 6)
- CYP2A7 (cytochrome P450 family 2 subfamily A member 7)
- DAP (death associated protein)
- DCAF10 (DDB1 and CUL4 associated factor 10)
- DDB2 (damage specific DNA binding protein 2)
- DDIT4 (DNA damage inducible transcript 4)
- DERA (deoxyribose-phosphate aldolase)
- DGCR6L (DiGeorge syndrome critical region gene 6 like)
- DNAH9 (dynein axonemal heavy chain 9)
- DNAJB4 (DnaJ heat shock protein family (Hsp40) member B4)
- DNAJC24 (DnaJ heat shock protein family (Hsp40) member C24)
- DOCK6 (dedicator of cytokinesis 6)
- DRD2 (dopamine receptor D2)
- DTX3 (deltex E3 ubiquitin ligase 3)
- DYNLT1 (dynein light chain Tctex-type 1)
- EDEM2 (ER degradation enhancing alpha-mannosidase like protein 2)
- EGFR (epidermal growth factor receptor)
- EI24 (EI24 autophagy associated transmembrane protein)
- ELAC2 (elaC ribonuclease Z 2)
- ELAVL2 (ELAV like RNA binding protein 2)
- ELOVL6 (ELOVL fatty acid elongase 6)
- ENC1 (ectodermal-neural cortex 1)
- EPOR (erythropoietin receptor)
- ERLIN1 (ER lipid raft associated 1)
- EZH2 (enhancer of zeste 2 polycomb repressive complex 2 subunit)
- FAM13B (family with sequence similarity 13 member B)
- FBXO9 (F-box protein 9)
- FERRY3 (FERRY endosomal RAB5 effector complex subunit 3)
- FGD1 (FYVE, RhoGEF and PH domain containing 1)
- FOXC2 (forkhead box C2)
- FOXO1 (forkhead box O1)
- FOXRED2 (FAD dependent oxidoreductase domain containing 2)
- GABRA3 (gamma-aminobutyric acid type A receptor subunit alpha3)
- GBA3 (glucosylceramidase beta 3 (gene/pseudogene))
- GNA15 (G protein subunit alpha 15)
- GNL3L (G protein nucleolar 3 like)
- GREM2 (gremlin 2, DAN family BMP antagonist)
- GRID2 (glutamate ionotropic receptor delta type subunit 2)
- GZMA (granzyme A)
- HECW1 (HECT, C2 and WW domain containing E3 ubiquitin protein ligase 1)
- HEY1 (hes related family bHLH transcription factor with YRPW motif 1)
- HFE (homeostatic iron regulator)
- HINT1 (histidine triad nucleotide binding protein 1)
- HLA-C (major histocompatibility complex, class I, C)
- HNF4G (hepatocyte nuclear factor 4 gamma)
- HOMER2 (homer scaffold protein 2)
- HSD17B11 (hydroxysteroid 17-beta dehydrogenase 11)
- IGHM (immunoglobulin heavy constant mu)
- IKBKB (inhibitor of nuclear factor kappa B kinase subunit beta)
- ITGA5 (integrin subunit alpha 5)
- ITGA6 (integrin subunit alpha 6)
- KIF5C (kinesin family member 5C)
- KLF3-AS1 (KLF3 antisense RNA 1)
- LAMA2 (laminin subunit alpha 2)
- LAMA5 (laminin subunit alpha 5)
- LIMCH1 (LIM and calponin homology domains 1)
- MAIP1 (matrix AAA peptidase interacting protein 1)
- MAT2A (methionine adenosyltransferase 2A)
- MNAT1 (MNAT1 component of CDK activating kinase)
- MPC2 (mitochondrial pyruvate carrier 2)
- MPIG6B (megakaryocyte and platelet inhibitory receptor G6b)
- MTHFD2 (methylenetetrahydrofolate dehydrogenase (NADP+ dependent) 2, methenyltetrahydrofolate cyclohydrolase)
- NIPSNAP1 (nipsnap homolog 1)
- NOSIP (nitric oxide synthase interacting protein)
- ODR4 (odr-4 GPCR localization factor homolog)
- OGT (O-linked N-acetylglucosamine (GlcNAc) transferase)
- P4HA2 (prolyl 4-hydroxylase subunit alpha 2)
- PAX8 (paired box 8)
- PKP3 (plakophilin 3)
- POLE2 (DNA polymerase epsilon 2, accessory subunit)
- PPARG (peroxisome proliferator activated receptor gamma)
- PREPL (prolyl endopeptidase like)
- PRKAG2 (protein kinase AMP-activated non-catalytic subunit gamma 2)
- PTK2B (protein tyrosine kinase 2 beta)
- RECK (reversion inducing cysteine rich protein with kazal motifs)
- RHOV (ras homolog family member V)
- SEC22B (SEC22 homolog B, vesicle trafficking protein)
- SMNDC1 (survival motor neuron domain containing 1)
- SORBS3 (sorbin and SH3 domain containing 3)
- SQOR (sulfide quinone oxidoreductase)
- STAT1 (signal transducer and activator of transcription 1)
- STAT3 (signal transducer and activator of transcription 3)
- STXBP1 (syntaxin binding protein 1)
- SYNGR3 (synaptogyrin 3)
- SYTL2 (synaptotagmin like 2)
- TCERG1 (transcription elongation regulator 1)
- THAP11 (THAP domain containing 11)
- UBE2C (ubiquitin conjugating enzyme E2 C)
- UBQLN2 (ubiquilin 2)
- UBTD1 (ubiquitin domain containing 1)
- URI1 (URI1 prefoldin like chaperone)
- UTP25 (UTP25 small subunit processome component)
- VWA7 (von Willebrand factor A domain containing 7)
- WASHC3 (WASH complex subunit 3)
- ZNF10 (zinc finger protein 10)

Down-regulated or lower (189):
ST6GALNAC2, FKBP1A, ATP5MJ, ELMO1, GABRR2, DUSP4, HPCAL4, APAF1, CYLD, ADRB3, PPP1R15A, ARMCX5, MAPKAPK5, STAT5B, H2AC4, CDK16, HES1, CHL1, AMD1, AICDA, ARHGAP11A, CES1, PMEPA1, TRIM2, GPATCH3,
CADM4, ADAMTS2, ATP5MG, ECEL1, GABPB1, HTRA2, PRKG1, CNOT4, ITGB5, CLCA2, ABCF2, FLJ11292, TMEM97, H2AC8, HDGFL3, CHMP3, PRUNE1, CD24, PTPRF, GTF2A1, DPY19L2P2, HOXB8, PGM1, DBI, KAZN,
GRN, DAXX, BTN3A1, DEGS1, RAC2, GK, LSR, COMT, GHR, ZSCAN2, DLK2, IFT81, AHCYL2, CNTLN, HIF1A, NR3C1, CPNE6, PRR5, KLHL22, CD47, CES3, IFRD1, CDK2AP1, PAFAH1B3, INSL6,
COPB2, ADGRE3, STAMBP, PSMG1, ABCC8, CLIC4, CLN3, CREBL2, CCHCR1, FRAT1, DAG1, GPATCH8, H2AC6, IGF1R, SNHG20, CRB1, GHRHR, PDLIM2, AKAP7, ACOT13, DKFZP434A062, OXCT1, GCLC, GP2, ZDHHC6,
COPS7B, POP4, ZNF132, PBX1, IFNA16, CUL4B, EIF4G1, ARID1A, ETV5, LARP1, NENF, PPIG, CTNNA1, TLE1, WASF3, ANO3, CANX, DBN1, GRIN1, DNAJC1, KNOP1, MBNL2, KCNK15, COL4A6, ATP8B4,
IKBKE, COX5B, CD164, COL5A1, HK2, ZSCAN18, DUSP26, RAB31, NALF2, CEACAM5, GCAT, AKTIP, ADO, CSPG4, ASAP3, FRAT2, B4GALT2, BFAR, PTN, CSGALNACT2, EGFR, FDFT1, APPBP2, ERG28, HNRNPL,
SHC1, DUSP3, FUBP1, IFNA14, TSPOAP1, HNRNPH2, CACNB1, DBNDD1, CYP2D6, GFI1B, CDK10, IQGAP1, DNPH1, CDC14B, GML, CD1E, FXYD3, EBP, COPS8, CDC25A, POLG2, ACTB, HROB, SQLE, GALNT10,
C19orf53, HMBS, ACAD8, CEP57, HOXA6, TMEM259, CD320, CAD, CD69, KIFBP, BCLAF1, TSLIG2, SACK1E, FGFR2

Gene set: CPC006 A375 24H-BRD-K94325918-10.0
